CAM-9-021
Homo sapiens, Enrichr library LINCS L1000 Chem Pert Consensus Sigs

Set type: genes differentially expressed after treatment with a drug or compound
Resource: https://maayanlab.cloud/sigcom-lincs/#/Download

Up-regulated or higher (247):
ACTA2 ADGRF5 ADH1B ALCAM ALDH3B2 ANGPT2 ANGPTL2 ANO1 APOLD1 ARG1 ARHGAP25 ARHGDIB ARHGEF10 ARMCX1 ARMCX2 ASCL1 ATP11B ATP2B2 AUTS2 B4GAT1 BCHE BCL2 BGN BHLHE41 BMP7
BPHL BRIP1 C1QB C2CD5 CA12 CA2 CALML3 CASP2 CCNF CD81 CD93 CDC20 CDC25A CDH11 CDH5 CDK14 CDKN1B CDKN3 CEACAM1 CEACAM5 CEACAM6 CEACAM8 CES1 CHD9 CHODL
CIAO3 CISH CIT CLDN8 CLIC5 COG7 CORO1A COXFA4L2 CPE CRABP2 CRK CRYBG3 CSRP2 CST7 CX3CR1 CXCL12 CYP4F3 DAAM1 DCAF10 DCAF7 DDX39A DSC1 DSC3 EDNRA EFCAB14
EFNB2 EHD4 ELAVL1 EMP2 ENPP2 EPHB3 ERG FABP4 FABP5 FDPS FEN1 FGFBP1 FLT1 GALNT11 GALNT6 GAS6 GATM GINS1 GINS2 GLI2 GPNMB GPRC5B GREM1 GRWD1 GSTA1
HAS2 HLA-DPA1 HLX HMGCS1 HMGCS2 HNRNPAB HNRNPL HOPX HP HPGD HSPA2 IFI27 IFNAR1 IGF1R IGFBP4 IMPDH2 INAVA INHBA INHBB INSR IRS1 ITGA4 ITPKB IVNS1ABP JAG2
KCTD12 KIF20A KLK10 KLK11 KPNA2 KRT2 LAIR1 LAPTM5 LAS1L LGALS4 LYPLA1 MAGED2 MALL MARCKS MCM5 MECOM MED1 MED13 MGLL MIS18A MLEC MMP9 MPPED2 MREG NEIL3
NFATC3 NOTCH1 NOTCH3 NPIPB3 NR3C1 NRN1 NUAK1 NUP62 PAEP PBK PCOLCE2 PCYOX1 PDZD2 PHLPP1 PIMREG PLEKHA5 PLVAP PLXDC1 PMCH PNN PODXL PRPF8 PTH2R PTHLH PTN
PTPRE PTPRK PTPRZ1 PUF60 RADX RALGDS RB1 RBPJ RFC2 RGCC RNASEH2A RNF128 RRM1 RYBP SDC1 SFTPB SIX1 SLC39A6 SLC75A1 SLF2 SNAI2 SNRK SNRNP70 SNRPD1 SNX7
SORBS3 SPARCL1 SPINK1 SPINK5 SPRY2 ST3GAL5 STK10 SUV39H1 SYNE1 TARS2 TBX2 TCF7L1 TDO2 TENT5A TFAM TFF3 TGFB3 THY1 TIMM9 TIMP3 TLK2 TMEM176A TMEM176B TOMM40 TOP2A
TPM4 TREM2 TRIP13 TTC39A TWIST1 TYRP1 UBE3C UGT2B4 UNG VEGFD VSNL1 VWF WASL WDR6 WT1 ZC2HC1A ZDHHC6 ZFHX4 ZNF136 ZNF395 ZNF430 ZW10

Down-regulated or lower (248):
ABCC4, ACP2, ACSL3, ADA, ADAMDEC1, ADAMTS1, AGT, AKAP12, AKAP7, AKR1B1, ALDH1A1, ANPEP, ANXA1, ANXA5, APOD, ARFGAP3, ARHGAP6, ARPP19, ASGR2, ASNS, ATF3, ATP2B1, AXL, BAG2, BIRC3,
BST2, C1RL, C3, CASP8, CAVIN2, CBS, CCDC86, CCK, CCPG1, CD55, CDC37L1, CDKN1A, CDKN1C, CFB, CFD, CFI, CHAC1, CHI3L2, CHRDL1, CIDEC, CITED2, CKB, COBLL1, COG5, COL4A5,
COL9A3, CPB1, CRIP1, CRISPLD2, CRYAB, CSGALNACT1, CTBS, CTH, CTSB, CTSC, CXCL8, CYP1B1, DDIT3, DDIT4, DLX2, DNAJA3, DNAJB9, DNAJC10, DNAJC12, DSG2, DSTN, DUSP22, DUSP5, EIF2S2, EIF5B,
ELOVL5, EPHA3, F5, FADS3, FAM171A1, FOXC1, FTH1, FXYD5, GABARAPL1, GABRP, GCC2, GDF15, GLDC, GLRX, GULP1, HAMP, HDAC9, HERPUD1, HGD, HMGA1, HMGCR, HMOX1, HOXB2, HSPA6, HSPA8,
HSPH1, ID1, IDO1, IFI30, IFITM1, IFNGR1, IGFBP1, IL13RA2, IL1R1, IL32, IL6ST, IL7R, ISG20, ISYNA1, ITFG1, ITGAV, ITIH5, JCHAIN, KRT18, KRT23, KYNU, LAPTM4B, LARP6, LGALS1, LGALS2,
LGR5, LIMCH1, LPAR6, LTBP3, LUM, LY75, LY96, LYZ, MAGEA3, MAGEA4, MAGEA6, MANSC1, MAP3K7CL, MB, MICALL1, MMADHC, MMD, MMP7, MOCOS, MRPL33, MSLN, MT1E, MT1F, MT1G, MT1H,
MT1HL1, MT1M, MT1X, MT2A, MYL6B, NAMPT, NDFIP1, NNMT, NPTXR, NPY, NPY1R, NRGN, ORC4, PARP12, PCK2, PCNA, PCSK1, PDGFC, PDLIM4, PDZK1IP1, PERP, PGD, PGGHG, PHGDH, PLA2G2A,
PLAAT4, PLIN2, PLPP2, PMEPA1, PMP22, POU2AF1, PRAME, PRKAR2B, PRKCZ, PROM1, PSAP, PSAT1, PSPH, PTP4A1, PTPRM, QDPR, RAD23B, RARRES1, RBP4, REG1A, RHOB, RIPOR2, RRS1, S100P, SAMSN1,
SAT1, SCNN1A, SEC31A, SERPINA3, SFRP1, SGK1, SHTN1, SIAH2, SIK1, SIRT3, SLC2A3, SLC30A1, SLC30A5, SLC38A2, SLC5A6, SLC7A11, SMOX, SNAP23, SOAT1, SOD2, SORD, SOX9, SST, STXBP2, SVIL,
SYNGR3, TALDO1, TBC1D4, TBC1D8, TBX3, TCIM, TFPI, TFPI2, TGM2, TM4SF1, TMT1A, TNC, TNFAIP2, TOB1, TPD52L1, TSC22D1, TXNDC9, TYMP, UCHL1, VCAN, VNN1, VOPP1, VTCN1
